# CPC020 PC3 6H-BRD-K94248251-10.0

Organism: Homo sapiens
Source: Enrichr library LINCS L1000 Chem Pert
Set type: genes differentially expressed after treatment with a drug or compound
Resource: https://clue.io/

Up-regulated or higher (37):
- DBP (D-box binding PAR bZIP transcription factor)
- DPF2 (double PHD fingers 2)
- MOG (myelin oligodendrocyte glycoprotein)
- INF2 (inverted formin 2)
- COX7C (cytochrome c oxidase subunit 7C)
- RARB (retinoic acid receptor beta)
- NPBWR2 (neuropeptides B and W receptor 2)
- IFNA14 (interferon alpha 14)
- ATN1 (atrophin 1)
- OSBPL7 (oxysterol binding protein like 7)
- KHDRBS3 (KH RNA binding domain containing, signal transduction associated 3)
- LDLRAP1 (low density lipoprotein receptor adaptor protein 1)
- CFAP68 (cilia and flagella associated protein 68)
- CD8B (CD8 subunit beta)
- ZNF83 (zinc finger protein 83)
- ST3GAL6 (ST3 beta-galactoside alpha-2,3-sialyltransferase 6)
- XRCC4 (X-ray repair cross complementing 4)
- DMWD (DM1 locus, WD repeat containing)
- NRIP3 (nuclear receptor interacting protein 3)
- EPS8 (EGFR pathway substrate 8, signaling adaptor)
- NOX1 (NADPH oxidase 1)
- E2F4 (E2F transcription factor 4)
- PMPCA (peptidase, mitochondrial processing subunit alpha)
- RECK (reversion inducing cysteine rich protein with kazal motifs)
- ITGB3 (integrin subunit beta 3)
- PGAM1 (phosphoglycerate mutase 1)
- PNLIPRP2 (pancreatic lipase related protein 2 (gene/pseudogene))
- ADCY9 (adenylate cyclase 9)
- ALOX5AP (arachidonate 5-lipoxygenase activating protein)
- GPRASP3 (G protein-coupled receptor associated sorting protein family member 3)
- KAT7 (lysine acetyltransferase 7)
- PRY (PTPN13 like Y-linked)
- CPA2 (carboxypeptidase A2)
- FOXM1 (forkhead box M1)
- DNMT1 (DNA methyltransferase 1)
- PMP22 (peripheral myelin protein 22)
- NR2F6 (nuclear receptor subfamily 2 group F member 6)

Down-regulated or lower (17):
- B9D2 (B9 domain containing 2)
- BMP8A (bone morphogenetic protein 8a)
- DRD3 (dopamine receptor D3)
- EPHA7 (EPH receptor A7)
- GZMK (granzyme K)
- ICAM1 (intercellular adhesion molecule 1)
- IGFBP1 (insulin like growth factor binding protein 1)
- KCND2 (potassium voltage-gated channel subfamily D member 2)
- LAMB4 (laminin subunit beta 4)
- MTMR8 (myotubularin related protein 8)
- NOS2 (nitric oxide synthase 2)
- OPRM1 (opioid receptor mu 1)
- RREB1 (ras responsive element binding protein 1)
- SLC26A1 (solute carrier family 26 member 1)
- SOX11 (SRY-box transcription factor 11)
- TIMELESS (timeless circadian regulator)
- TMT1A (thiol methyltransferase 1A)
